Gene list: Dimethadione
Species: Homo sapiens
Database: Enrichr library LINCS L1000 Chem Pert Consensus Sigs
Set type: genes differentially expressed after treatment with a drug or compound
Resource: https://maayanlab.cloud/sigcom-lincs/#/Download

Up-regulated or higher (248):
PAPSS2, KLHDC2, SLC16A6, SLCO4C1, AKIRIN1, CLU, MARK1, PON2, CEMIP, GNAS, DNASE1L3, KLK5, TRAF5, CRABP2, SLC25A13, YWHAE, PELI1, ALPL, CLDN10, USP9Y, TUBB3, TFF1, HSPA8, RBM34, VIM,
PKM, ATP2B1, SHLD2, WWC1, GATAD2A, CBLB, PMP22, TGFBI, NFASC, SH3BGRL3, MCTP2, DDX3Y, KCNJ16, TENT5A, ADD3, LDHB, PDE2A, DAB2, CA12, SERPINB5, STUB1, ACE2, HMG20B, ATP2A3, UGT2B28,
NR2F6, NEBL, GPM6A, HDGF, KLRF1, TATDN2, SLC27A6, CTSC, AGRN, IRX5, TRPS1, LCMT2, FABP1, LIMCH1, MDFIC, NOTCH2NLA, GAD1, VPS28, KDM5D, KRT14, ZNF91, GRWD1, PTPRCAP, NPTX2, ATP5F1E,
CYBA, AKR1B1, TUBB4B, MAP7, SERHL2, SLC3A1, MAGEA6, MAGEA1, CTSW, ADGRE2, KRT20, GRSF1, TGFA, SPINK4, SHMT1, JCHAIN, TOPBP1, TBXA2R, AUTS2, SPRR2B, EDN3, MPZL1, GLDC, CYFIP2, SUV39H1,
BMP2, PPFIBP2, DSP, GRIA2, CUBN, PIP, CENPB, OTULINL, REX1BD, SCG3, RND3, RPS4Y1, FAM13A, CEACAM5, HMGN3, TPD52, SEMA5A, SPRR1B, NTS, ZIC1, STXBP2, SLC39A8, GALNT14, TBC1D31, FAR2,
SLC47A1, FOLR1, S100A11, COXFA4L2, ZNF586, CSRP2, NTRK2, POLR2I, BHMT, CNR1, MAGEA12, SF3A2, GPM6B, SUMO3, CXCL14, DDX11, GALNT6, ABCB1, EIF1AY, PGLS, SLC1A1, KL, FOXJ3, CHEK1, FZD10,
EEF1D, MINK1, MLLT3, SCAND1, KCNJ15, UCP2, SLC27A2, HAO2, PTHLH, JADE1, E2F2, KRT5, JUND, EXOC3, LY6E, CIT, AQP3, MFAP3L, CDKN1B, BBOX1, KYNU, CRK, ALDH8A1, S100A2, PAK1,
CGA, MREG, UBE2S, S100A6, PUF60, BASP1, SLC12A2, PPDPF, ADAMTS1, TFF3, PLEKHM1, CDC25B, FTO, SLC20A1, MAGEA3, ZNF551, CYP2J2, TRIM29, IGF1R, CLEC3B, TEX30, SCGB1D2, FABP7, HMGCS1, QPRT,
PCSK1, LRP2, SCGB2A2, HOXC10, L1TD1, VOPP1, EHD3, LYPD3, IL17RB, TPBG, EMX2, HEY1, XYLT1, ITPRID2, CXADR, MGAM, PDZK1, RCN1, FST, KRT6B, TGFBR3, COPS7A, MUC2, MAZ, LAMP5,
PARP8, KRT6A, SPINK5, EPB41L2, HOXC6, CYP4A11, CPS1, DACH1, PCOLCE2, USP6NL, CDC6, PLCB4, TYRP1, SLC17A3, PFKL, CALML3, CRIP1, RHOBTB1, RAP2A, SOSTDC1, ALDOB, DCLK1, ARL4C

Down-regulated or lower (242):
ABAT, ACTN1, ADAM9, ADGRF5, ADGRG6, ADGRL4, ADH1B, ADIPOQ, AGR2, AIF1, AKAP12, ALDH1A1, ALDH1A2, ALDH1A3, AOC3, ASPN, ATP2B4, ATP6V1D, BAD, BAG2, BCHE, BCL2A1, BNC2, C1QTNF3, C5AR1,
CA2, CAP2, CASP10, CAV1, CAV2, CCL5, CCN2, CD14, CD2, CD200, CD36, CD93, CDC42, CDK14, CES1, CHI3L1, CHIT1, CHRDL1, CHST15, CILP, CITED2, CLDN1, CLEC11A, CLEC2B, CNN3,
COG7, COL10A1, COL15A1, COL4A5, COL5A1, COL5A2, COL6A3, COLEC12, COMP, COQ8A, COX7A1, CPE, CRISPLD2, CTSG, CTSH, CXCL10, CXCL8, CXCL9, CYP1B1, DCHS1, DCN, DDIT3, DEFA4, DES, DFFB,
DHRS3, DNAJA3, EFEMP1, EGR2, EGR3, ELK3, ELOVL5, EMCN, EMP1, ENPP1, F3, FABP4, FADS3, FAP, FBLN1, FBN1, FCGR2A, FCN1, FHIT, FILIP1L, FKBP10, FKBP1B, FLNA, FLNB, FLRT2,
FN1, FOXO1, FTH1, FUCA1, G0S2, GABBR1, GAS1, GASK1B, GBP1, GEM, GFPT2, GLUL, GNA11, GOLM1, GPATCH8, GULP1, HACD1, HBD, HBEGF, HHEX, HLA-DQA1, HSD17B6, HSPG2, HTR2B, IFRD2,
IGF1, IGFBP5, IL6ST, IRF1, IRF8, IRS1, ISLR, ITGAM, ITGB2, KANK2, KIAA0513, LAMA4, LAPTM5, LCN2, LIPG, LMO2, LMO4, LOX, LST1, LTA4H, LTB, MAGEH1, MALL, MBTPS1, ME2,
MECOM, MEIS2, METRN, MFAP5, MGP, MMP14, MMP7, MNDA, MOXD1, MPP1, MPZL2, MTERF3, MTUS1, MYH10, MYLK, MYOF, MYRF, NID2, NINJ1, NIPSNAP2, NISCH, NMT2, NNT, NPY, NR2F2,
NRP1, NT5E, NUPR1, OGN, PALMD, PARVA, PDP1, PEG3, PER3, PGC, PLA2G2A, PLAU, PLEK, PLIN1, PLN, PLOD2, PLPP1, PPP2R5A, PRKAR2B, PTGER3, RAD23B, RAMP1, RARRES2, RBP1, RDH11,
RGCC, RGS4, RNF130, SAT1, SCPEP1, SERPINA3, SERPINF1, SFRP1, SFRP4, SLC12A8, SLC16A1, SLC35F2, SLC43A3, SOD2, SORBS1, SPARCL1, SPON1, SPON2, SRGN, STEAP1, STOM, SULF1, SVIL, SYNGR3, TCEA2,
TGM2, THBS1, THBS4, TIE1, TIMM9, TIMP3, TMC5, TNFAIP2, TNFAIP8, TSPAN7, TSPAN8, TSPYL5, UCHL1, VAMP5, VCAN, WDR7, ZFP36L1
